# AD-32-RF17_10uM

Organism: Homo sapiens
Source: Harmonizome dataset NIBR DRUG-seq U2OS MoA Box Gene Expression Profiles
Set type: drug perturbation
Association: gene-drug perturbation associations by differential expression of gene following drug perturbation
Measurement: gene expression by RNA-seq

Dose=10uM, (3s,4r,5r)-N-Cyclopropyl-N'-[(2r)-1-Ethoxy-4-Methylpentan-2-Yl]-4-Hydroxy-N-[5-(Propan-2-Yl)pyridin-2-Yl]piperidine-3,5-Dicarboxamide, Renin Inhibitors;direct renin inhibitor targeting REN (Novartis, 25143506)

Increased expression (16):
- PPDPF (pancreatic progenitor cell differentiation and proliferation factor)
- CDC20 (cell division cycle 20)
- PCBP2 (poly(rC) binding protein 2)
- LGR5 (leucine rich repeat containing G protein-coupled receptor 5)
- RPL5 (ribosomal protein L5)
- LGALS1 (galectin 1)
- RPL7A (ribosomal protein L7a)
- RPS5 (ribosomal protein S5)
- RPS11 (ribosomal protein S11)
- RPL28 (ribosomal protein L28)
- FAU (FAU ubiquitin like and ribosomal protein S30 fusion)
- MAPK12 (mitogen-activated protein kinase 12)
- C19orf33 (chromosome 19 open reading frame 33)
- UBC (ubiquitin C)
- PRDX5 (peroxiredoxin 5)
- TUBA1A (tubulin alpha 1a)

Decreased expression (11):
- CKAP4 (cytoskeleton associated protein 4)
- HNRNPA2B1 (heterogeneous nuclear ribonucleoprotein A2/B1)
- NCKAP5L (NCK associated protein 5 like)
- TBL2 (transducin beta like 2)
- TMEM245 (transmembrane protein 245)
- SEL1L3 (SEL1L family member 3)
- RRM1 (ribonucleotide reductase catalytic subunit M1)
- DRAM1 (DNA damage regulated autophagy modulator 1)
- CTNNA1 (catenin alpha 1)
- ST13 (ST13 Hsp70 interacting protein)
- HLA-B (major histocompatibility complex, class I, B)

Link: https://pubchem.ncbi.nlm.nih.gov/compound/25143506
